# Il10 KO mouse GSE25095 sample 1831

Organism: Mus musculus
Source: Enrichr library Gene Perturbations from GEO
Set type: genes differentially expressed after knockdown, knockout, mutation or overexpression of the named gene
Resource: http://www.ncbi.nlm.nih.gov/geo/

Up-regulated or higher (262):
1200016E24RIK, 3110009E18Rik, A630038E17Rik, Abca1, Acaca, Acbd3, Ackr3, Actg2, Ada, Akr1c14, Alas1, Alox15, Ampd3, Anxa9, Aox3, Arhgap29, Arl4c, Bnc1, Asprv1, Atrn, Batf2, Bcl3, Bmx, Bpifb2, Braf,
Bst1, C1qa, C1qb, C1qc, C1rb, C2, C3ar1, C4b, C5ar1, Calcb, Casp1, Casp4, Ccdc120, Ccl12, Ccl9, Ccr1, Ccr2, Cd177, Cd300a, Cd300ld, Cftr, Chil4, Cldn10, Clec4d, Clec4e,
Clec4n, Clec5a, Csf3r, Ctse, Cttnbp2nl, Cxcl1, Cxcl10, Cxcl13, Cxcl9, Cxcr6, Cybb, Cyp1a1, Cyp4f18, Dbp, Dbt, Decr2, E2f3, Ednra, Eef2k, Efcab14, Efcab7, Efhd1, Efna1, Hlf, Evi2a,
F13a1, F3, Fcgr1, Fcgr3, Fcna, Fgfr3, Fgl2, Fkbp5, Fli1, Fmo2, Fmo3, Fxyd6, Fyb1, Fzd1, G6pdx, Gata5, Gata6, Gbp2, Gbp6, Gbp8, Gdnf, Ggcx, Gja4, Glp1r, Gm13889,
Gm14419, Gm2223, Gm3579, Gnmt, Gpr146, Gsta2, Gstm2, H2-Q10, H2-Q6, H2-Q7, Hdlbp, Hes1, Hoxa5, Hoxb3, Hspa12b, Id2, Ier5, Ifi47, Ifitm10, Ifitm6, Ift70b, Igfbp5, Igsf6, Igtp, Iigp1,
Il10, Il17ra, Il1b, Il1r2, Il1rn, Il6, Inhbb, Irgm1, Irgm2, Itgam, Itgb6, Kdm7a, Klf3, Lama1, Lats1, Lcn2, LOC100505062, Lst1, Lyve1, Mat1a, Med14, Mest, Mgmt, Mmp8, Mmp9,
Mpc1, Ms4a6c, Ms4a7, Ms4a8a, Msln, Ncf1, Ndn, Ndrg1, Nebl, Nfam1, Ngp, Nkain4, Nnat, Nnt, Nos3, Npr3, Nr1d1, Nr1d2, Nsd1, Oasl2, Orm1, P2ry6, P4ha2, Padi4, Pam,
Pcdh18, Pde4b, Pdgfd, Pilra, Pilrb1, Pira1, Pisd, Pisd-ps3, Pla2g7, Plac8, Plxna2, Polr3c, Pon1, Ppara, Ppp2r5b, Prkar2a, Prmt2ip, Psmb8, Ptger4, Pgf, Ptov1, Rab32, Rab4a, Rasgrp4, Ren1,
Rgs2, Rhpn2, Rnf208, Rspo1, S100a8, S100a9, S1pr3, Saa1, Saa3, Samsn1, Scd2, Serpina3g, Serpina3m, Serpina3n, Serpinf1, Sfmbt2, Sfrp2, Sft2d2, Slc39a14, Slc40a1, Slc6a2, Slfn1, Slfn3, Slfn4, Slpi,
Slurp1, Smad6, Socs1, Sox18, Srgap2, Stambp, Stat1, Stat2, Steap4, Syn2, Taf1b, Tas1r3, Tfec, Tgfbr1, Tgtp1, Thy1, Timp1, Tmem37, Trgv3, Trim35, Trps1, Ttc36, Tubd1, Ugt1a10, Upk3b,
Vegfc, Vnn1, Vps35, Wdfy1, Ywhaz, Zbp1, Zbtb16, Zbtb8a, Zc3h11a, Zfp617, Zfp931, Zscan12

Down-regulated or lower (338):
Scgb3a1, Myl7, Nrm, Clec3b, Pparg, Mmp15, D530037H12Rik, Spib, Hmgn5, Stk11ip, Rif1, Sprr2a1, LOC433053, Adipoq, Gal3st1, Cap1, Fcrla, Fcrl1, Rell1, Syne2, LOC100505088, Hycc2, Ca3, Gm2897, Eif5b, Iqgap3,
Zfp960, Tcf19, Tcap, Cirsr, Gimap3, Ifi203, Ribc1, Nek2, Slc23a3, Aspm, Pdia4, Ube2t, Tbx6, Prc1, Ttn, Chst2, Acot11, Ifi209, H2-DMb2, Bpifb1, Nipbl, Klra3, Igfbp3, Poli, Tnfrsf13c,
H2-Oa, Fbln1, Angptl4, Myef2, Ccr7, Rb1cc1, Gimap6, Npas2, Csrp3, Cep152, Slc25a20, Pou2af1, Rbmx2, Rtp3, Cdk5rap1, Irx1, Hmbox1, Kcne2, Aplnr, Anpep, Nav2, Hilpda, Scn7a, Pbk, Meis2,
Scn3b, Iglv1, Igkv8-30, Cd79a, Tmem267, Stil, Btg2, Cxcr5, Map2k6, Ccna2, Tex15, Cd79b, Wfdc21, Gm19980, Igf2os, Phxr4, Cdc20, Snhg11, BC094435, Nup210, Ly6g6c, Fam13c, Ank3, Lgals4, Bub1b,
Upf2, H2-Ob, Zfp654, Plk1, Mb, Stk25, Gask1b, Hyou1, Lipe, Itih4, Ccl17, Ttpa, Eif2s3y, Mbd1, Pcm1, Tlr1, Cenpf, Palmd, Ube2c, Vapb, Ndc80, Acot2, Eme1, Anp32a, Tmem250, Sdc4,
Kcne4, Snrk, Zfp942, Hey1, Tril, Slc25a53, Ect2, Hlx, AU020206, Pdk4, Snca, Xlr3b, Zfp740, Tubb5, Thoc2, Ncaph, Arap2, Nr4a1, Antxr1, Mndal, Ezh2, Arhgap5, Rsad2, Pitpnc1, Itga7,
Haus3, Prkce, Brca2, Egr2, Slc4a3, Zfp329, LOC100504226, Trim59, Rad51, Adamts1, AI503316, Upf3b, St8sia4, Neu2, Mis18bp1, Cdk18, Rock2, Fas, Trip11, Smc4, Ncapd2, Trim10, Ckap2, Wnt4, Krt79,
Kmo, Cst8, Prkcb, Acot1, Map4k1, Ltf, Taf1a, Ktn1, Esf1, Muc5b, Mrgprf, Tnxb, Leng8, Npm3-ps1, Ehbp1, Ccdc88a, Reg3g, Cd83, Xlr4c, Igkj1, Casp8ap2, Blk, Entpd4, Foxq1, D030029J20Rik,
Ncapg2, Ring1, Ramp1, AI504432, Adrb2, Ercc6l, Aurka, Erdr1x, Chad, Cd37, Ushbp1, Zfp758, Gm17066, Tpx2, Spag5, Hrc, Tnnc1, Chpf, Ripor2, Sprr2a2, Hs3st1, Tle2, Gpnmb, Dusp8, Sult2b1,
Mki67, Gem, Myoz2, Ppbp, Deaf1, Tnni3, D17H6S56E-5, Rasa2, Ppig, Mcoln3, Cntln, Kmt2a, Thoc2l, Clca1, Wdr90, Zfp932, Dpt, Inppl1, Ly6d, Ltb, Dek, 2210419D22Rik, Mboat1, Cdh16, Agr2,
Il3ra, Eea1, Satb1, Cdk1, 1110035H17Rik, Cmya5, Dnajb1, Wdhd1, Anks3, Antxr2, Tmed5, Chi3l1, Kcna3, Alas2, Fcer2a, Rock1, Thbs3, Ms4a1, Zfp292, Tpr, Anln, Psg28, Ngef, H3c4, Ptprcap,
Cd2, Cenpk, Rnu7, Spon2, Bpifb5, Sh3bp5, Tbx1, Fgg, Prcc, Plac9, Plod2, Ints6l, Cfd, Hnrnpl, Bach2, Wdpcp, Blnk, Prom1, Klf4, Bpifa1, Tle6, Bmal1, Cd22, Kdm5b, Dhcr7,
Per1, 2700079J08Rik, Cep290, Klf7, Plk2, Hspa1a, Cd19, Klf2, Avpr1a, Slc10a6, Igfbp2, Msantd2, Ccl22, Thrsp, Actn2, Scel, P2rx5, Rhob, Tex52, Muc4, Kif20a, Zmynd10, Slc22a3, Slc28a2, Cep85,
Rgs11, Hspa1b, Melk, Cep55, Mcm6, Eno3, Plxdc1, Fabp3, Tff2, Ccnt1, Bod1l

Study: GSE25095
